# Dapagliflozin ((2S)-1,2-propanediol, hydrate)_A549

Organism: Homo sapiens
Source: Harmonizome dataset Tahoe Therapeutics Tahoe 100M Perturbation Atlas
Set type: drug perturbation
Association: gene-drug perturbation associations by differential expression of gene following drug perturbation
Measurement: gene expression by RNA-seq

Dapagliflozin ((2S)-1,2-propanediol, hydrate) perturbation in A549 cell line (Tahoe Therapeutics)

Increased expression (100):
- AKAP12 (A-kinase anchoring protein 12)
- SPTBN1 (spectrin beta, non-erythrocytic 1)
- SMAD3 (SMAD family member 3)
- PDE4D (phosphodiesterase 4D)
- SERPINE1 (serpin family E member 1)
- FNDC3B (fibronectin type III domain containing 3B)
- GRB10 (growth factor receptor bound protein 10)
- ARHGAP26 (Rho GTPase activating protein 26)
- PCBP2 (poly(rC) binding protein 2)
- DGKD (diacylglycerol kinase delta)
- HIPK2 (homeodomain interacting protein kinase 2)
- TNIP1 (TNFAIP3 interacting protein 1)
- MYH9 (myosin heavy chain 9)
- MCL1 (MCL1 apoptosis regulator, BCL2 family member)
- NPM1 (nucleophosmin 1)
- TBC1D8 (TBC1 domain family member 8)
- ITGB1 (integrin subunit beta 1)
- PGK1 (phosphoglycerate kinase 1)
- NAMPT (nicotinamide phosphoribosyltransferase)
- STAT1 (signal transducer and activator of transcription 1)
- RAI14 (retinoic acid induced 14)
- CYP24A1 (cytochrome P450 family 24 subfamily A member 1)
- EREG (epiregulin)
- KLF7 (KLF transcription factor 7)
- PDE10A (phosphodiesterase 10A)
- PTPRJ (protein tyrosine phosphatase receptor type J)
- PLOD2 (procollagen-lysine,2-oxoglutarate 5-dioxygenase 2)
- EXT1 (exostosin glycosyltransferase 1)
- HIF1A (hypoxia inducible factor 1 subunit alpha)
- RPL3 (ribosomal protein L3)
- EIF4G2 (eukaryotic translation initiation factor 4 gamma 2)
- NPAS2 (neuronal PAS domain protein 2)
- CTNND1 (catenin delta 1)
- DHRS3 (dehydrogenase/reductase 3)
- LDHA (lactate dehydrogenase A)
- IGF1R (insulin like growth factor 1 receptor)
- FMNL2 (formin like 2)
- PFKFB3 (6-phosphofructo-2-kinase/fructose-2,6-biphosphatase 3)
- NRIP1 (nuclear receptor interacting protein 1)
- MYO1B (myosin IB)
- ADAR (adenosine deaminase RNA specific)
- RPS18 (ribosomal protein S18)
- ERRFI1 (ERBB receptor feedback inhibitor 1)
- ROBO1 (roundabout guidance receptor 1)
- APP (amyloid beta precursor protein)
- SOD2 (superoxide dismutase 2)
- SHB (SH2 domain containing adaptor protein B)
- FLNB (filamin B)
- TNS1 (tensin 1)
- AUTS2 (activator of transcription and developmental regulator AUTS2)
- HIP1 (huntingtin interacting protein 1)
- HNRNPA2B1 (heterogeneous nuclear ribonucleoprotein A2/B1)
- NRG1 (neuregulin 1)
- LOXL2 (lysyl oxidase like 2)
- EEF2 (eukaryotic translation elongation factor 2)
- EFNA5 (ephrin A5)
- GNPDA1 (glucosamine-6-phosphate deaminase 1)
- RPS3 (ribosomal protein S3)
- HSP90AB1 (heat shock protein 90 alpha family class B member 1)
- PPP1R15A (protein phosphatase 1 regulatory subunit 15A)
- KLF6 (KLF transcription factor 6)
- SCD (stearoyl-CoA desaturase)
- ANGPTL4 (angiopoietin like 4)
- WNT7B (Wnt family member 7B)
- SEMA4B (semaphorin 4B)
- GBE1 (1,4-alpha-glucan branching enzyme 1)
- RNF145 (ring finger protein 145)
- PCSK5 (proprotein convertase subtilisin/kexin type 5)
- RPH3AL (rabphilin 3A like (without C2 domains))
- SEPTIN9 (septin 9)
- LPP (LIM domain containing preferred translocation partner in lipoma)
- KDM7A (lysine demethylase 7A)
- AGFG1 (ArfGAP with FG repeats 1)
- RB1CC1 (RB1 inducible coiled-coil 1)
- EIF2AK2 (eukaryotic translation initiation factor 2 alpha kinase 2)
- ASPH (aspartate beta-hydroxylase)
- ENO1 (enolase 1)
- AKT3 (AKT serine/threonine kinase 3)
- MYOF (myoferlin)
- SLC6A6 (solute carrier family 6 member 6)
- PDE8A (phosphodiesterase 8A)
- FA2H (fatty acid 2-hydroxylase)
- PTPRM (protein tyrosine phosphatase receptor type M)
- TGM2 (transglutaminase 2)
- GPRIN3 (GPRIN family member 3)
- KIF16B (kinesin family member 16B)
- HDLBP (high density lipoprotein binding protein)
- PFKP (phosphofructokinase, platelet)
- IRAK2 (interleukin 1 receptor associated kinase 2)
- TRIO (trio Rho guanine nucleotide exchange factor)
- RARB (retinoic acid receptor beta)
- GPCPD1 (glycerophosphocholine phosphodiesterase 1)
- IMMP2L (inner mitochondrial membrane peptidase subunit 2)
- YWHAE (tyrosine 3-monooxygenase/tryptophan 5-monooxygenase activation protein epsilon)
- KDM3A (lysine demethylase 3A)
- MSN (moesin)
- AFDN (afadin, adherens junction formation factor)
- RHCG (Rh family C glycoprotein)
- BIRC6 (baculoviral IAP repeat containing 6)
- ITGB5 (integrin subunit beta 5)

Decreased expression (100):
GAPDH, ACTG1, VIM, PABPC1, FTL, PFN1, RPS6, TM4SF1, KRT81, HSP90B1, TPT1, TMSB10, NDRG1, CD44, RPS16, RPS8, RPS24, MDM2, MT1X, IGFBP3, RPLP1, S100A10, RPS19, HERC4, USP15,
SEPTIN7, VDAC1, ZCCHC7, RPL8, JMJD1C, RPS5, P4HB, CD55, ANXA2, RAB7A, RPLP0, ZNF207, MAP1LC3B, RPL19, RND3, DENND4A, MKLN1, RPS13, PDIA3, MCTP1, RPL35A, ERBIN, GPRC5A, FTH1, ASTN2,
IER3, CALM1, KCTD9, VEZT, CARD16, OXSR1, RPL28, NAP1L4, MAP7, KPNB1, MT2A, SHANK2, ANXA4, FBXO11, NABP1, EIF5B, SAMD4A, SLCO1B3-SLCO1B7, BTG1, RPL7A, ZBTB20, RPS20, PPM1D, RPS11, ARPC2,
IARS1, RPL39, NIPBL, CEP350, EGR1, BDP1, SERPINB1, LIMCH1, BMPR2, PPIG, ZFAND3, HSP90AA1, AP2B1, ERN1, GOLGB1, PYGL, FOSB, KHDRBS1, KDM2A, CAPNS1, TBCA, SWAP70, NSRP1, KTN1, MAML3
